CPC009 A375 6H-BRD-A43640821-10.0
Homo sapiens, Enrichr library LINCS L1000 Chem Pert

Set type: genes differentially expressed after treatment with a drug or compound
Resource: https://clue.io/

Up-regulated or higher (45):
ADRA1A, ANKRD12, AOX1, BCL7C, BEX4, CCND1, CEND1, COLEC12, COLQ, DEFB1, FASTKD5, GINS3, IER3, IFT81, IL16, INPP5B, ITPR1, KIF17, KIF18B, LHFPL6, LOC100508797, LOX, MEIS3P1, MTMR8, NBR1,
NEU2, NFKBIB, NR4A3, NRTN, OPRM1, OR1D2, PIGF, PPP1CA, PPP1R14B, PPP2R5D, PVR, RTN3, SYNRG, TALDO1, TANC2, TAPBPL, TBC1D1, TDRD3, TMPRSS3, TMT1A

Down-regulated or lower (15):
DSG2 CEP83 SLC25A16 LINC01565 FOS LINC00574 NRIP1 COBLL1 ATXN7L1 CLCN7 ASIC2 PPIL2 HNRNPL SLC35F6 ABCF3
